Organism: Homo sapiens
Source: Harmonizome dataset Carcinogenome Chemical Perturbation Carcinogenicity Signatures
Set type: small molecule perturbation
Association: gene-small molecule perturbation associations by differential expression of gene following small molecule perturbation
Measurement: gene expression by L1000 assay

Increased expression (156):
INPP4B, POLD4, PTGS2, RGS2, WIF1, LRP10, STAP2, DNAJB2, TICAM1, SYNGAP1, SQOR, KLHL21, MVP, NCK1, HSPB1, CHIC2, ST6GALNAC2, SLC6A14, MINDY1, SERPINB7, CAPN1, TP53BP2, ERBB3, MUC1, KCTD9,
SPRR1B, CLDN7, CLDN4, GLRX, USP6NL, VAT1, OXSR1, KRT16, KRT6B, CRCT1, EDEM1, TJP1, BAG3, PI3, CGRRF1, CAB39, PTPN1, DDX42, BMAL2, KRT6A, ZNF750, EPS8L2, PRSS8, VPS37B, KCNK1,
GPRC5A, ITPKC, SOX4, SERPINB1, DNAJB1, TSPAN1, CAP1, SPRR1A, CLIC4, DYNC1I2, CDK7, IL4R, SERPINB8, RAB25, CYB5R2, IL1B, MNAT1, CORO1A, RELB, IL36G, ARMCX3, LAMC2, PLAUR, EMP1, GIPC1,
INAVA, FOSL1, LLGL2, WDR44, LRRC8E, CLTB, ARMCX6, DYNLT3, SH3BGRL3, HERC6, KLK10, BNIP3L, WIPI1, GRAMD2B, KLK6, ORMDL2, MAFF, NFKBIA, TUBB6, TMPRSS11E, FUT3, LOC128966597, ZNF365, RAB9A, PYGB,
KLF5, SAMD9, LYPD3, CDK2AP2, BHLHE40, SPRR3, CDA, VGLL4, SPRR2B, ARID5B, INPP1, SERPINB2, LSR, CD59, PDIA5, SNX16, JUP, ANXA3, SGCB, TGM1, ETHE1, RASAL2, PLSCR1, DDA1, S100P,
PPL, GMPPA, FRYL, IL1A, SULT2B1, HBEGF, FGD6, UBA1, EPHA2, RNASE4, PYCARD, MTMR11, FRMD4B, AGR2, BCL10, IER3, ITGB4, DSG3, ARF4, ITPRID2, MSRA, OPTN, IRF6, EPN2, CSRNP2,
STX7, RIOK3, PPARD, RHCG, ELL2, STX8

Decreased expression (119):
THAP11, ECH1, MSMO1, HMGCS1, NCAPD2, LBR, CLPX, B4GAT1, CDK4, INSIG1, CD320, CDC45, PIK3C2B, FDFT1, TRAP1, SOAT2, ENTR1, SH3D19, DYRK3, TSC22D3, PSMG1, CDC7, WDR3, TKT, SCYL3,
PARP1, MRPS2, UBE2C, TSEN2, FANCC, ISOC1, PSRC1, MELK, SESN1, USP19, MTHFD2, TLCD3A, COA7, MTO1, ETFB, MEPCE, ZNF783, NOP14, RBM23, CYP51A1, SCML2, ARL4A, PRR3, CISD1, STMN1,
TWNK, SARS2, PRR7, CHST10, SLC29A2, MCM3, PKD2L1, PTCD1, WDR77, EEF2KMT, SCARB1, TP53, MAP7D3, NEIL3, RUVBL1, SIGMAR1, PARG, POLR1E, PLEKHJ1, ALG3, ZNF45, NUP133, OSGEP, ZNF76, TACC3,
WDR73, PSME3IP1, CPZ, IPO9, RPL10L, DHCR7, JADE2, NUP85, KATNB1, CEP192, SLC5A6, BPHL, RAD54L, FANCG, KAT2A, MRFAP1L1, CCP110, SETD6, SLC2A8, DHODH, FADS2, SCD, TAF5, HADH, ATF5,
RIOX1, CIAPIN1, POLD1, SQLE, POLD2, GDF15, LOC128966622, DARS2, MYBL2, DPH2, SURF2, MPHOSPH9, INO80D, MAPK12, EXO1, DDX49, TMEM97, AURKC, CIRBP

Gene list: CRCGN016_MCF10A.WT.HP_24H:D21
acronycine 11.18 um perturbation at 24 h in MCF10A.WT.HP (Carcinogenome)
